Organism: Homo sapiens
Source: Harmonizome dataset CM4AI KOLF21J CRISPRi Gene Perturbation Atlas
Set type: gene perturbation
Association: gene-gene perturbation associations by differential expression of gene A following perturbation of gene B
Measurement: gene expression by RNA-seq

Increased expression (193):
ANKRD2, GYS2, ASGR2, ATOH7, PTK6, MUC20, SETSIP, LRRIQ4, C8orf74, RLN3, ZNF324B, C9orf152, PTGER1, BIRC7, ADGB, RFPL3, RSPO1, CRYAA, SPACA3, NMUR2, THEM5, TMPRSS12, TMPRSS13, TEX38, TAS2R43,
IL37, CDCP2, IRX1, MRGPRX3, PSD2, SPDEF, CYP4B1, PCDHGA11, RNASE1, RNASE6, OR2AJ1, TUBB1, SLC15A5, FFAR4, GJD4, PCK1, ARMC12, MOV10L1, SPATA25, C10orf53, ADRB1, CXCL13, C3AR1, GNGT2, CIROP,
RNF227, AKR1C8, SRARP, C8orf90, TEX53, HSPB6, AWAT1, FPR3, ADTRP, UMOD, SIRPB1, DGAT2L6, TNNI1, GLUD2, CD160, IGFL3, ALOX15, XAF1, SLC6A2, NYAP2, CD6, PDILT, SLC22A16, SLC22A11, SCYGR10,
ZBED6, CSDC2, GAS2L2, TRIM50, MAB21L2, C16orf78, LAMB3, CALHM3, GOLGA6B, C6orf136, GOLGA6A, BPIFB4, CTAGE1, WNT10B, GRK1, FATE1, IL27, LMOD2, LHX5, OTOP1, DLX3, AGAP2, PDCD1LG2, PRR35, HK3,
KISS1, B4GALNT2, TEKT5, IL10, FOXF2, GPR142, CCL17, ETV3L, PPP1R27, UBQLNL, AMER2, TOPAZ1, EPO, TMEM132E, APOF, CSF3R, FCER1A, OR52N2, SLC40A1, KRT15, HBE1, LRRC24, APLNR, WFDC10A, GCM1,
HS3ST6, TEX29, RAD21L1, EHF, TBXA2R, GRIN1, SERTM1, EBF4, ERI1, RMP24, MZT2A, SLK, DNAJA2, NEDD1, TNIP1, ZNF19, GPX3, ZNF496, STX4, SRSF3, MBLAC1, TMEM229A, MTTP, ALPK2, CAAP1,
SMYD5, SGMS2, CORO6, COA7, DIS3L, FLRT1, HACD2, PDE4C, ANGPTL5, C9, KLF9, RNF34, PFDN2, SGO1, SLC4A5, ZNF48, DNAJB14, CLCN7, RGS3, RNF180, ZNF33A, CLEC11A, PPP1R17, CACHD1, KIF21B,
BFSP1, C16orf46, NBPF20, LBR, SLC67A1, METTL9, RUMY1, POLR3B, ELMO2, ATP6V0C, FOXJ3, COMMD8, ZDHHC24, PANK1, CAMTA2, POLD1, AIDA, OTX2

Decreased expression (103):
- CEL (carboxyl ester lipase)
- PGBD4 (piggyBac transposable element derived 4)
- LGALS14 (galectin 14)
- BRF2 (BRF2 general transcription factor IIIB subunit)
- RASA4 (RAS p21 protein activator 4)
- MINAR1 (membrane integral NOTCH2 associated receptor 1)
- CDADC1 (cytidine and dCMP deaminase domain containing 1)
- LCN15 (lipocalin 15)
- PARM1 (prostate androgen-regulated mucin-like protein 1)
- NPIPB6 (nuclear pore complex interacting protein family member B6)
- CHRNB3 (cholinergic receptor nicotinic beta 3 subunit)
- GAD1 (glutamate decarboxylase 1)
- DNAH2 (dynein axonemal heavy chain 2)
- SGCA (sarcoglycan alpha)
- EBI3 (Epstein-Barr virus induced 3)
- NRGN (neurogranin)
- GGN (gametogenetin)
- C11orf87 (chromosome 11 open reading frame 87)
- LYNX1 (Ly6/neurotoxin 1)
- TGFB3 (transforming growth factor beta 3)
- PAPOLB (poly(A) polymerase beta)
- MAGIX (MAGI family member, X-linked)
- PRDM7 (PR/SET domain 7)
- STARD6 (StAR related lipid transfer domain containing 6)
- RGS22 (regulator of G protein signaling 22)
- C1QTNF1 (C1q and TNF related 1)
- PRB3 (proline rich protein BstNI subfamily 3)
- PVRIG (PVR related immunoglobulin domain containing)
- ARHGDIB (Rho GDP dissociation inhibitor beta)
- FOLR1 (folate receptor alpha)
- SLC46A3 (solute carrier family 46 member 3)
- IQCJ (IQ motif containing J)
- GPR171 (G protein-coupled receptor 171)
- MMACHC (metabolism of cobalamin associated C)
- CARD6 (caspase recruitment domain family member 6)
- ITPKA (inositol-trisphosphate 3-kinase A)
- GPR68 (G protein-coupled receptor 68)
- LCT (lactase)
- MAMDC4 (MAM domain containing 4)
- FAM151A (family with sequence similarity 151 member A)
- PLXDC1 (plexin domain containing 1)
- NPY (neuropeptide Y)
- COPS6 (COP9 signalosome subunit 6)
- TOR2A (torsin family 2 member A)
- VHL (von Hippel-Lindau tumor suppressor)
- ADAM22 (ADAM metallopeptidase domain 22)
- NCF2 (neutrophil cytosolic factor 2)
- VSNL1 (visinin like 1)
- DAG1 (dystroglycan 1)
- CRLF3 (cytokine receptor like factor 3)
- TINCR (TINCR ubiquitin domain containing)
- PDE11A (phosphodiesterase 11A)
- MPST (mercaptopyruvate sulfurtransferase)
- LEAP2 (liver enriched antimicrobial peptide 2)
- CD37 (CD37 molecule)
- TM4SF18 (transmembrane 4 L six family member 18)
- OSBPL5 (oxysterol binding protein like 5)
- SLC35A3 (solute carrier family 35 member A3)
- ZNF483 (zinc finger protein 483)
- PML (PML nuclear body scaffold)
- ERAS (ES cell expressed Ras)
- PLBD2 (phospholipase B domain containing 2)
- EXOSC5 (exosome component 5)
- MEI4 (meiotic double-stranded break formation protein 4)
- SLC60A2 (solute carrier family 60 member 2)
- FER1L5 (fer-1 like family member 5)
- LRP5 (LDL receptor related protein 5)
- SPMIP2 (sperm microtubule inner protein 2)
- MRAP (melanocortin 2 receptor accessory protein)
- RAB27B (RAB27B, member RAS oncogene family)
- S100A16 (S100 calcium binding protein A16)
- NRG4 (neuregulin 4)
- DDX25 (DEAD-box helicase 25)
- C15orf40 (chromosome 15 open reading frame 40)
- COQ10A (coenzyme Q10A)
- EHBP1L1 (EH domain binding protein 1 like 1)
- ADGRD2 (adhesion G protein-coupled receptor D2)
- TSGA10IP (testis specific 10 interacting protein)
- PRSS12 (serine protease 12)
- GFRA3 (GDNF family receptor alpha 3)
- PGLYRP1 (peptidoglycan recognition protein 1)
- PRNP (prion protein (Kanno blood group))
- PLGRKT (plasminogen receptor with a C-terminal lysine)
- PAPLN (papilin, proteoglycan like sulfated glycoprotein)
- CDCP1 (CUB domain containing protein 1)
- EIF4ENIF1 (eukaryotic translation initiation factor 4E nuclear import factor 1)
- ADAMTS17 (ADAM metallopeptidase with thrombospondin type 1 motif 17)
- TNFRSF25 (TNF receptor superfamily member 25)
- JPH2 (junctophilin 2)
- DBN1 (drebrin 1)
- CSMD3 (CUB and Sushi multiple domains 3)
- ABCB10 (ATP binding cassette subfamily B member 10)
- B3GALNT1 (beta-1,3-N-acetylgalactosaminyltransferase 1 (Globoside blood group))
- CRCP (CGRP receptor component)
- KIF23 (kinesin family member 23)
- RTTN (rotatin)
- GCN1 (GCN1 activator of EIF2AK4)
- PMVK (phosphomevalonate kinase)
- NPHP3 (nephrocystin 3)
- SLC1A3 (solute carrier family 1 member 3)
- EMILIN3 (elastin microfibril interfacer 3)
- HS3ST3A1 (heparan sulfate-glucosamine 3-sulfotransferase 3A1)
- UBE2A (ubiquitin conjugating enzyme E2 A)

Gene set: ZNF404
zinc finger protein 404 (NCBI Entrez Gene Database, 342908)
